CPC006 HEPG2 6H-e933505-88.8
Homo sapiens, Enrichr library LINCS L1000 Chem Pert

Set type: genes differentially expressed after treatment with a drug or compound
Resource: https://clue.io/

Up-regulated or higher (57):
DBH, AKR1B1, UTP14A, CEP76, PGM1, CA14, PTMA, RAC2, CEP72, HNRNPH2, CHMP1B, SPICE1, FDFT1, CARMIL1, CLN3, CACNA1I, ANKRD12, COX7C, KIF5C, ATP6V1D, CALU, CLCA2, BICC1, ZNF83, CACNB1,
ASAP2, HNRNPAB, EP300, ATXN2L, CLCNKB, CEP83, EHMT1, ZNF821, SIRT3, CD81, UBE3C, ATAD2, GFAP, CYP2A7, ZC3H7B, DKK3, CIB2, B9D2, LDB3, CCL5, CLEC4M, DLEC1, PODNL1, RHOV, ALDH3A1,
SLC5A6, LAP3, HTR5A, FPGS, NOSIP, CNNM3, DDX60

Down-regulated or lower (48):
- ABHD2 (abhydrolase domain containing 2, acylglycerol lipase)
- ABR (ABR activator of RhoGEF and GTPase)
- ARHGAP15 (Rho GTPase activating protein 15)
- ARHGAP28 (Rho GTPase activating protein 28)
- ARMC9 (armadillo repeat containing 9)
- ATF4 (activating transcription factor 4)
- ATP6V0E1 (ATPase H+ transporting V0 subunit e1)
- BTF3P11 (basic transcription factor 3 pseudogene 11)
- CCND3 (cyclin D3)
- CD320 (CD320 molecule)
- CDC16 (cell division cycle 16)
- CEP135 (centrosomal protein 135)
- CFAP68 (cilia and flagella associated protein 68)
- CNOT8 (CCR4-NOT transcription complex subunit 8)
- CPE (carboxypeptidase E)
- CREBL2 (cAMP responsive element binding protein like 2)
- CUL4B (cullin 4B)
- DECR2 (2,4-dienoyl-CoA reductase 2)
- EGR1 (early growth response 1)
- EID1 (EP300 interacting inhibitor of differentiation 1)
- EPB41L1 (erythrocyte membrane protein band 4.1 like 1)
- EPS8 (EGFR pathway substrate 8, signaling adaptor)
- GRK6 (G protein-coupled receptor kinase 6)
- ID4 (inhibitor of DNA binding 4)
- IFI44L (interferon induced protein 44 like)
- IPO7 (importin 7)
- JMJD7 (jumonji domain containing 7)
- KLHL35 (kelch like family member 35)
- LRRC15 (leucine rich repeat containing 15)
- MBD2 (methyl-CpG binding domain protein 2)
- MBNL1 (muscleblind like splicing regulator 1)
- NCKAP1 (NCK associated protein 1)
- NPBWR2 (neuropeptides B and W receptor 2)
- NPHS2 (NPHS2 stomatin family member, podocin)
- NR3C1 (nuclear receptor subfamily 3 group C member 1)
- OTOF (otoferlin)
- PHC1 (polyhomeotic homolog 1)
- PMP22 (peripheral myelin protein 22)
- PWP1 (PWP1 homolog, endonuclein)
- QTGAL (queuosine-tRNA galactosyltransferase)
- RAB11FIP2 (RAB11 family interacting protein 2)
- RARB (retinoic acid receptor beta)
- RECK (reversion inducing cysteine rich protein with kazal motifs)
- STAT3 (signal transducer and activator of transcription 3)
- TMEM267 (transmembrane protein 267)
- WNT7A (Wnt family member 7A)
- WSB2 (WD repeat and SOCS box containing 2)
- XPO6 (exportin 6)
